BRD-K87340219
Homo sapiens, Harmonizome dataset LINCS L1000 CMAP Chemical Perturbation Consensus Signatures

Set type: small molecule perturbation
Association: gene-small molecule associations by differential expression of gene following small molecule perturbation
Measurement: gene expression by L1000 assay

Increased expression (191):
PCNX4, SOCS6, TTC28, SLTM, STAG2, KMT5B, WWOX, ECT2, JMJD1C, KLF3-AS1, CTSK, RCOR3, KLHL20, ZNF84, ULK2, ACAN, IST1, IBTK, MAP4K3, KERA, ZWINT, HMGN4, S100A6, DIAPH3, UBE3A,
LPIN2, NFS1, IGFBP1, NEMF, BLTP3B, SOS2, DUT, TENT4A, PHF3, LRP2BP, SSX1, TVP23B, PDE10A, KAT2B, CRTAP, RAB7A, SOCS5, MED14, ARGLU1, DHX15, DDX5, TBC1D19, MCM9, NMBR, BTN2A1,
ATAD2B, HIF1A, LRAT, SMC5, ABCC10, HGSNAT, CEP192, ZBED5, APPL1, POLD3, PTPN12, SLC25A36, ADD3, THUMPD1, CENPC, MAGEF1, MAGI2, LMF1, CHMP3, ZC3H11A, ZNF518A, AKAP8, COX7C, PTPRD, TRPS1,
STK26, TBC1D12, RAB28, FBXO7, VEZF1, ZNF236, LRCH3, SCARF1, MSANTD2, RASA2, KRTAP1-1, PTP4A2, PNISR, SUPT7L, POLI, TRMT5, ACADSB, DCAF8, RRN3, SNAPC1, VEGFC, RP2, DUSP6, GNAT3, GSAP,
MMP2, BLTP1, CDYL, LUC7L3, GALNT1, BBS9, ERLIN2, FAM204A, STXBP3, ARSB, AP5M1, CSTF2T, PICALM, KLRC3, ICE1, ZCCHC8, CACNA1A, TCF12, KCTD7, YES1, SENP7, METTL4, H2AZ1, ITM2B, ZNF135,
RBL2, TRAPPC11, SETBP1, THAP12, PRDM4, TLE2, ST18, CPQ, SRSF11, UPF3A, SEC22A, UPK1A, IRF2, SLC38A6, ERI2, ZCCHC14, AGO4, RNPS1, PLA2R1, UNC50, MSL3, PIK3C3, RPAP3, PPFIA1, CDK17,
ZNF268, NUP153, CTBS, ZMIZ1, MANEA, NAB1, MNS1, CCNT2, TRIT1, ZNF764, STAG1, MCF2, SRSF5, TOPBP1, TAS2R10, FEM1B, DEK, TOB2, MARK1, PRPS2, PAIP1, GATAD1, TWF1, ABCC2, BRS3,
ZNF280D, ZMYND11, HMGB2, ST3GAL1, GPX5, STAMBP, RFC4, LRP5L, SCN3A, CROCCP2, TUG1, E2F3, KLC1, ZZZ3, PTGFR, TMEM87A

Decreased expression (280):
MYBL2, ENTPD6, GFUS, CACNB3, CACNB1, KCNS1, LAMTOR2, ATP2B3, VAPB, RFX2, COPE, DNM1, MAL, EIF5A, SLC35C1, ETHE1, PSMC4, PAFAH1B3, DENND1C, CDKL2, PYY, SYN1, LILRA4, SLURP1, GNAO1,
KLK15, CAMK2A, PLA2G3, ARHGDIA, TOMM22, ADRM1, SLC29A3, ATP13A2, PDE6G, KDELR1, TERT, MOSPD3, CDT1, EEF1A2, NT5DC2, SLC17A4, NDUFA7, GTF2F1, SCNM1, ACOT8, L1CAM, PKMYT1, PML, JPT1, SAMD4B,
CDX1, FANCC, ARMC6, MYBPC3, RHOG, TGM3, PSMD8, GNAI2, CYP2J2, FDXR, MRPS12, SYNGR2, PPP6R1, ZNF324B, MRPS7, SV2A, NCS1, ZC3H3, SMG5, PADI1, MAPKAPK3, AP2S1, GPC1, SYT2, PYY2,
SMU1, CBX8, HSPB1, DDX49, PER1, PLD2, FANCA, CREB3, POLD1, GID8, WDR62, FUT6, MYH7B, ARMC7, CD37, PSMF1, PIP4K2B, BAD, SPPL2B, AVPR1B, SNCB, GIPC1, RUVBL2, VAMP5, ILK,
CLTB, GSTM1, NEFM, ASAP3, BLMH, JAM2, CAPN5, PLEKHG6, CHRNA3, BTNL8, PPP5C, MALL, FSHB, TMEM160, FUT3, RPL14, SMPD2, BCL11A, ADAM19, GNB2, EFNA3, PYGB, AHCY, GJA8, HRAS,
PITX3, HS1BP3, ACOT7, SLC38A12, VIPR1, ADISSP, HES2, GSTP1, FSD1, PEX16, HIF3A, AAAS, EDF1, CNOT3, P4HB, TGM5, EFNA4, PPDPF, PRB1, EDC3, SLC25A23, ZFTRAF1, GRIK5, CRNN, DLEC1,
UROS, CAMK2G, SSR4, BCAS4, NEBL, PPIB, UBE2M, CLPP, IL22RA1, PTCRA, CARS1, PLPPR2, BARX2, AATF, CDC37, CENPX, OXA1L, TBX10, SIT1, PEX5, MRPL18, RARRES2, EMX1, TUBA8, CD99,
SIRT6, ZNF79, NIPAL2, HR, KCNQ3, SLC9A3, AGPAT2, ANAPC1, MYCN, S100G, SUPT6H, PLA2G4C, LZTS3, TOLLIP, CASR, ECE1, MBOAT7, RPA2, XRCC3, GPX4, MAPT, NFKBIB, SELENOW, NOD2, FSTL3,
CALM3, DBNDD1, RAC3, UQCC1, SNX17, PSMB3, GRK2, HOXC8, ZNF384, TMED9, CSK, MRPL23, EPB41, FASN, PEX2, ABCD1, TNNC1, SIRPA, THRAP3, POR, ELK1, NTSR1, PSMD4, B3GNT3, PCSK6,
ADRA2B, SLC67A1-AS, ELAVL1, ABCB8, LMX1B, SLC4A3, HARS1, THEMIS2, TRNAU1AP, TPRA1, RAC2, MXD3, NCR2, POLR2F, SYNPO, SMARCC1, POLR2E, DMAC2, ADPRH, GET1, ZNF286A, OSM, SNAI1, CDKN1A, RAPGEF1,
NT5C3A, TOP6BL, LIMK1, APH1A, NKAIN1, RAB4B, CCT8, TOX4, IRF8, CTSD, GRM2, TGIF2, C19orf53, SZRD1, LILRB1, ARHGEF16, ARMC9, LIN7B, MYCNOS, ZDHHC24, DCXR, IL10RB, SLC2A4RG, RRAD, COPG1,
ARHGDIG, CLPTM1, HS6ST1, TTC39A, CALR
